Organism: Homo sapiens
Source: Harmonizome dataset CMAP Signatures of Differentially Expressed Genes for Small Molecules
Set type: small molecule perturbation
Association: gene-small molecule associations by differential expression of gene following small molecule perturbation
Measurement: gene expression by microarray

Increased expression (99):
- TRA2A (transformer 2 alpha homolog)
- C8ORF60
- PAQR6 (progestin and adipoQ receptor family member 6)
- PTPN21 (protein tyrosine phosphatase non-receptor type 21)
- MSL3 (MSL complex subunit 3)
- ARHGEF16 (Rho guanine nucleotide exchange factor 16)
- RNF122 (ring finger protein 122)
- CASZ1 (castor zinc finger 1)
- SIVA1 (SIVA1 apoptosis inducing factor)
- AKR7A3 (aldo-keto reductase family 7 member A3)
- DNAJB12 (DnaJ heat shock protein family (Hsp40) member B12)
- DDR1-DT (DDR1 divergent transcript)
- LAMC3 (laminin subunit gamma 3)
- HPS1 (HPS1 biogenesis of lysosomal organelles complex 3 subunit 1)
- ELF4 (E74 like ETS transcription factor 4)
- COMMD4 (COMM domain containing 4)
- PPP4R4 (protein phosphatase 4 regulatory subunit 4)
- G3BP1 (G3BP stress granule assembly factor 1)
- ZNF277 (zinc finger protein 277)
- CAV2 (caveolin 2)
- PTGES (prostaglandin E synthase)
- ZHX3 (zinc fingers and homeoboxes 3)
- NR2C1 (nuclear receptor subfamily 2 group C member 1)
- PIK3R2 (phosphoinositide-3-kinase regulatory subunit 2)
- CHST5 (carbohydrate sulfotransferase 5)
- PTCRA (pre T cell antigen receptor alpha)
- RPL31 (ribosomal protein L31)
- ARHGEF1 (Rho guanine nucleotide exchange factor 1)
- LZTS3 (leucine zipper tumor suppressor family member 3)
- DLGAP4 (DLG associated protein 4)
- KLHL25 (kelch like family member 25)
- MED22 (mediator complex subunit 22)
- ZNF446 (zinc finger protein 446)
- MFSD6 (major facilitator superfamily domain containing 6)
- TCF3 (transcription factor 3)
- CISH (cytokine inducible SH2 containing protein)
- KRIT1 (KRIT1 ankyrin repeat containing)
- HSPA6 (heat shock protein family A (Hsp70) member 6)
- LHX2 (LIM homeobox 2)
- TRAIP (TRAF interacting protein)
- BLTP3B (bridge-like lipid transfer protein family member 3B)
- TRIM3 (tripartite motif containing 3)
- STAG3 (STAG3 cohesin complex component)
- GNG4 (G protein subunit gamma 4)
- SLC43A1 (solute carrier family 43 member 1)
- BICRA (BRD4 interacting chromatin remodeling complex associated protein)
- CNOT8 (CCR4-NOT transcription complex subunit 8)
- TRIP11 (thyroid hormone receptor interactor 11)
- WSB1 (WD repeat and SOCS box containing 1)
- GNS (glucosamine (N-acetyl)-6-sulfatase)
- CSE1L (chromosome segregation 1 like)
- BCL11B (BCL11 transcription factor B)
- TFDP2 (transcription factor Dp-2)
- USP46 (ubiquitin specific peptidase 46)
- TCP11L1 (t-complex 11 like 1)
- ATP9A (ATPase phospholipid transporting 9A)
- ZZEF1 (zinc finger ZZ-type and EF-hand domain containing 1)
- RXRA (retinoid X receptor alpha)
- COBL (cordon-bleu WH2 repeat protein)
- SLC19A1 (solute carrier family 19 member 1)
- RGS17 (regulator of G protein signaling 17)
- EIF4E2 (eukaryotic translation initiation factor 4E family member 2)
- DNAJB9 (DnaJ heat shock protein family (Hsp40) member B9)
- NPR2 (natriuretic peptide receptor 2)
- VAC14 (VAC14 component of PIKFYVE complex)
- TMA16 (translation machinery associated 16 homolog)
- KAZALD1 (Kazal type serine peptidase inhibitor domain 1)
- TBXA2R (thromboxane A2 receptor)
- DEPP1 (DEPP autophagy regulator 1)
- ZNF286A (zinc finger protein 286A)
- DBNDD1 (dysbindin domain containing 1)
- CALD1 (caldesmon 1)
- DST (dystonin)
- RERE (arginine-glutamic acid dipeptide repeats)
- PLBD1 (phospholipase B domain containing 1)
- ODAD2 (outer dynein arm docking complex subunit 2)
- ANP32A-IT1 (ANP32A intronic transcript 1)
- FUZ (fuzzy planar cell polarity protein)
- SIK3 (SIK family kinase 3)
- PFDN4 (prefoldin subunit 4)
- PPP1R3D (protein phosphatase 1 regulatory subunit 3D)
- BCL9 (BCL9 transcription coactivator)
- GLS2 (glutaminase 2)
- MR1 (major histocompatibility complex, class I-related)
- CUZD1 (CUB and zona pellucida like domains 1)
- ZNF639 (zinc finger protein 639)
- MMP14 (matrix metallopeptidase 14)
- PTPN11 (protein tyrosine phosphatase non-receptor type 11)
- WNT6 (Wnt family member 6)
- EGF (epidermal growth factor)
- RAVER2 (ribonucleoprotein, PTB binding 2)
- FGFR1 (fibroblast growth factor receptor 1)
- LIG3 (DNA ligase 3)
- HMGB3P1 (high mobility group box 3 pseudogene 1)
- ECE1 (endothelin converting enzyme 1)
- ACTA2 (actin alpha 2, smooth muscle)
- NFKBIB (NFKB inhibitor beta)
- NRTN (neurturin)
- MTF2 (metal response element binding transcription factor 2)

Decreased expression (97):
- ACVR2B (activin A receptor type 2B)
- ADGRG2 (adhesion G protein-coupled receptor G2)
- ALG12 (ALG12 alpha-1,6-mannosyltransferase)
- ARID3A (AT-rich interaction domain 3A)
- ARRB2 (arrestin beta 2)
- B3GNT4 (UDP-GlcNAc:betaGal beta-1,3-N-acetylglucosaminyltransferase 4)
- BTBD18 (BTB domain containing 18)
- C1QTNF1 (C1q and TNF related 1)
- CABYR (calcium binding tyrosine phosphorylation regulated)
- CCDC85C (coiled-coil domain containing 85C)
- CD80 (CD80 molecule)
- CDH7 (cadherin 7)
- CEP97 (centrosomal protein 97)
- CHAC1 (ChaC glutathione specific gamma-glutamylcyclotransferase 1)
- CIDEC (cell death inducing DFFA like effector c)
- CNNM1 (cyclin and CBS domain divalent metal cation transport mediator 1)
- CRLF1 (cytokine receptor like factor 1)
- DGKD (diacylglycerol kinase delta)
- DMBT1 (deleted in malignant brain tumors 1)
- DMRT1 (doublesex and mab-3 related transcription factor 1)
- DOCK1 (dedicator of cytokinesis 1)
- DOLPP1 (dolichyldiphosphatase 1)
- DPF1 (double PHD fingers 1)
- EYA4 (EYA transcriptional coactivator and phosphatase 4)
- FAM120C (family with sequence similarity 120 member C)
- FAM222B (family with sequence similarity 222 member B)
- FBXL2 (F-box and leucine rich repeat protein 2)
- FMO4 (flavin containing dimethylaniline monoxygenase 4)
- FSTL3 (follistatin like 3)
- GLB1L (galactosidase beta 1 like)
- GLDC (glycine decarboxylase)
- GMEB1 (glucocorticoid modulatory element binding protein 1)
- GRIP2 (glutamate receptor interacting protein 2)
- GSTT2 (glutathione S-transferase theta 2 (gene/pseudogene))
- GTF3C5 (general transcription factor IIIC subunit 5)
- H2AC17 (H2A clustered histone 17)
- HDAC4 (histone deacetylase 4)
- HDAC9 (histone deacetylase 9)
- HIVEP1 (HIVEP zinc finger 1)
- HLX (H2.0 like homeobox)
- HMOX1 (heme oxygenase 1)
- HOXB9 (homeobox B9)
- HOXC13 (homeobox C13)
- HOXC4 (homeobox C4)
- HPS6 (HPS6 biogenesis of lysosomal organelles complex 2 subunit 3)
- JCAD (junctional cadherin 5 associated)
- LAMP3 (lysosome associated membrane protein 3)
- LOC202181
- LOC390998
- LSP1 (lymphocyte specific protein 1)
- MDFI (MyoD family inhibitor)
- MFSD11 (major facilitator superfamily domain containing 11)
- MICAL1 (microtubule associated monooxygenase, calponin and LIM domain containing 1)
- MMP13 (matrix metallopeptidase 13)
- MMP3 (matrix metallopeptidase 3)
- MRM1 (mitochondrial rRNA methyltransferase 1)
- MRPL44 (mitochondrial ribosomal protein L44)
- MTG1 (mitochondrial ribosome associated GTPase 1)
- MUC3B (mucin 3B, cell surface associated)
- NME5 (NME/NM23 family member 5)
- NT5M (5',3'-nucleotidase, mitochondrial)
- NTSR1 (neurotensin receptor 1)
- OLFML2A (olfactomedin like 2A)
- OR7E156P (olfactory receptor family 7 subfamily E member 156 pseudogene)
- PARP3 (poly(ADP-ribose) polymerase family member 3)
- PARPBP (PARP1 binding protein)
- PCYT2 (phosphate cytidylyltransferase 2, ethanolamine)
- PFKFB4 (6-phosphofructo-2-kinase/fructose-2,6-biphosphatase 4)
- PGGT1B (protein geranylgeranyltransferase type I subunit beta)
- PITPNM1 (phosphatidylinositol transfer protein membrane associated 1)
- PLEKHA6 (pleckstrin homology domain containing A6)
- PPRC1 (PPARG related coactivator 1)
- PRR3 (proline rich 3)
- PRR7 (proline rich 7, synaptic)
- PTPRU (protein tyrosine phosphatase receptor type U)
- RNF208 (ring finger protein 208)
- SCN10A (sodium voltage-gated channel alpha subunit 10)
- SERTAD3 (SERTA domain containing 3)
- SETBP1 (SET binding protein 1)
- SLC2A8 (solute carrier family 2 member 8)
- SLC35C1 (solute carrier family 35 member C1)
- SLC9A8 (solute carrier family 9 member A8)
- SLITRK5 (SLIT and NTRK like family member 5)
- ST6GALNAC2 (ST6 N-acetylgalactosaminide alpha-2,6-sialyltransferase 2)
- STK16 (serine/threonine kinase 16)
- SYT17 (synaptotagmin 17)
- TAC3 (tachykinin precursor 3)
- TBC1D17 (TBC1 domain family member 17)
- THRAP3 (thyroid hormone receptor associated protein 3)
- TMEM209 (transmembrane protein 209)
- TSPAN12 (tetraspanin 12)
- TUT1 (terminal uridylyl transferase 1, U6 snRNA-specific)
- UBTD1 (ubiquitin domain containing 1)
- VNN1 (vanin 1)
- ZNF141 (zinc finger protein 141)
- ZNF623 (zinc finger protein 623)
- ZNF668 (zinc finger protein 668)

Set: 3-nitropropionic acid-6407
